Organism: Homo sapiens
Source: Harmonizome dataset Tahoe Therapeutics Tahoe 100M Perturbation Atlas
Set type: drug perturbation
Association: gene-drug perturbation associations by differential expression of gene following drug perturbation
Measurement: gene expression by RNA-seq

Increased expression (100):
- HSP90AB1 (heat shock protein 90 alpha family class B member 1)
- ERRFI1 (ERBB receptor feedback inhibitor 1)
- FAM13A (family with sequence similarity 13 member A)
- PLOD2 (procollagen-lysine,2-oxoglutarate 5-dioxygenase 2)
- UACA (uveal autoantigen with coiled-coil domains and ankyrin repeats)
- P4HA1 (prolyl 4-hydroxylase subunit alpha 1)
- TRIO (trio Rho guanine nucleotide exchange factor)
- JARID2 (jumonji and AT-rich interaction domain containing 2)
- GBE1 (1,4-alpha-glucan branching enzyme 1)
- ELL2 (elongation factor for RNA polymerase II 2)
- AKAP12 (A-kinase anchoring protein 12)
- MAP4K4 (mitogen-activated protein kinase kinase kinase kinase 4)
- ANKRD11 (ankyrin repeat domain 11)
- SETD5 (SET domain containing 5)
- HSP90AA1 (heat shock protein 90 alpha family class A member 1)
- NPM1 (nucleophosmin 1)
- TOP2A (DNA topoisomerase II alpha)
- OGA (O-GlcNAcase)
- HNRNPU (heterogeneous nuclear ribonucleoprotein U)
- KTN1 (kinectin 1)
- STC1 (stanniocalcin 1)
- AXL (AXL receptor tyrosine kinase)
- CTNNA1 (catenin alpha 1)
- VEGFA (vascular endothelial growth factor A)
- FNDC3B (fibronectin type III domain containing 3B)
- RNF145 (ring finger protein 145)
- SEPTIN9 (septin 9)
- RNF24 (ring finger protein 24)
- RERE (arginine-glutamic acid dipeptide repeats)
- ANKRD12 (ankyrin repeat domain 12)
- NGLY1 (N-glycanase 1)
- ITGA2 (integrin subunit alpha 2)
- EEF1A1 (eukaryotic translation elongation factor 1 alpha 1)
- ATP13A3 (ATPase 13A3)
- MSN (moesin)
- NUCKS1 (nuclear casein kinase and cyclin dependent kinase substrate 1)
- UBA6 (ubiquitin like modifier activating enzyme 6)
- INHBA (inhibin subunit beta A)
- CDCP1 (CUB domain containing protein 1)
- DDIT4 (DNA damage inducible transcript 4)
- SET (SET nuclear proto-oncogene)
- SMAD3 (SMAD family member 3)
- PTMA (prothymosin alpha)
- PRRC2C (proline rich coiled-coil 2C)
- PTK2 (protein tyrosine kinase 2)
- NAP1L1 (nucleosome assembly protein 1 like 1)
- BASP1 (brain abundant membrane attached signal protein 1)
- UBR5 (ubiquitin protein ligase E3 component n-recognin 5)
- HELZ (helicase with zinc finger)
- CXCL8 (C-X-C motif chemokine ligand 8)
- NFE2L1 (NFE2 like bZIP transcription factor 1)
- CAPRIN2 (caprin family member 2)
- TAF15 (TATA-box binding protein associated factor 15)
- ZNF292 (zinc finger protein 292)
- NR3C1 (nuclear receptor subfamily 3 group C member 1)
- MYH9 (myosin heavy chain 9)
- SPAG9 (sperm associated antigen 9)
- TPM3 (tropomyosin 3)
- TAC4 (tachykinin precursor 4)
- MATR3 (matrin 3)
- SHB (SH2 domain containing adaptor protein B)
- MAP3K2 (mitogen-activated protein kinase kinase kinase 2)
- PGK1 (phosphoglycerate kinase 1)
- H1-4 (H1.4 linker histone, cluster member)
- RNMT (RNA guanine-7 methyltransferase)
- NUP58 (nucleoporin 58)
- RRM2 (ribonucleotide reductase regulatory subunit M2)
- ZNF638 (zinc finger protein 638)
- TOP2B (DNA topoisomerase II beta)
- MYO10 (myosin X)
- ATP2C1 (ATPase secretory pathway Ca2+ transporting 1)
- KMT2E (lysine methyltransferase 2E (inactive))
- TXNIP (thioredoxin interacting protein)
- H1-2 (H1.2 linker histone, cluster member)
- KLF7 (KLF transcription factor 7)
- NAMPT (nicotinamide phosphoribosyltransferase)
- PTP4A2 (protein tyrosine phosphatase 4A2)
- MIS18BP1 (MIS18 binding protein 1)
- LRRFIP1 (LRR binding FLII interacting protein 1)
- MKI67 (marker of proliferation Ki-67)
- KHDRBS3 (KH RNA binding domain containing, signal transduction associated 3)
- MAP2K1 (mitogen-activated protein kinase kinase 1)
- TM4SF1 (transmembrane 4 L six family member 1)
- BNIP3 (BCL2 interacting protein 3)
- ANXA5 (annexin A5)
- VAPA (VAMP associated protein A)
- CALM2 (calmodulin 2)
- XPO1 (exportin 1)
- SEPTIN7 (septin 7)
- EXT1 (exostosin glycosyltransferase 1)
- YEATS2 (YEATS domain containing 2)
- ARID4B (AT-rich interaction domain 4B)
- SIPA1L3 (signal induced proliferation associated 1 like 3)
- GOLGA4 (golgin A4)
- PRKRIP1 (PRKR interacting protein 1)
- RBM25 (RNA binding motif protein 25)
- FNBP1 (formin binding protein 1)
- TPX2 (TPX2 microtubule nucleation factor)
- DNAJC5 (DnaJ heat shock protein family (Hsp40) member C5)
- HNRNPR (heterogeneous nuclear ribonucleoprotein R)

Decreased expression (100):
FN1, SERPINE1, GAPDH, HMGA2, EGR1, TMSB10, IGF2, LOX, COL5A1, FOSB, HSPA5, CCND1, LOC112694756, FTL, ACTG1, CDH13, RPLP1, GLIS3, TENM2, COL6A1, CD44, IGFBP3, TPT1, FMN1, IER3,
ENO2, VCL, RPL35A, POLR2A, FOS, EMP1, CAVIN1, TANC2, COL1A1, RPS24, FLNA, RPLP0, TGFBI, ITGA3, MYL12A, MAML3, NABP1, SEC31A, ADAMTS6, GNB1, PHLDA1, BLZF1, HMGA1, RAB7A, VDAC1,
INTS6, ARF1, THBS2, P4HB, THBS1, CLIC4, TAS2R14, PRH1, ANXA2, ZBTB20, ASTN2, NALF1, COL6A2, POTEF, HDLBP, SAMD3, SEC24D, CALR, SCD, ANKRD28, PFKFB4, SPRY4, PFN1, F3, LRRC23,
ATP2A2, TNNC1, DIAPH2, ATG7, RPL34, RAI14, NFKBIA, BCAT1, ACTN1, ARIH1, MAP1LC3B, BSG, GANAB, RPS19, KLF12, CTSD, IRAG2, TAGLN2, L1CAM, CDK14, PTPRK, LPP, RAB31, YBX1, RPL28

Gene list: Topotecan (hydrochloride)_HOP62
Topotecan (hydrochloride) perturbation in HOP62 cell line (Tahoe Therapeutics)
